# CRCGN011_HEPG2_24H:K02

Organism: Homo sapiens
Source: Harmonizome dataset Carcinogenome Chemical Perturbation Carcinogenicity Signatures
Set type: small molecule perturbation
Association: gene-small molecule perturbation associations by differential expression of gene following small molecule perturbation
Measurement: gene expression by L1000 assay

3-(p-chlorophenyl)-1,1-di?methyl?urea 19.7 um perturbation at 24 h in HEPG2 (Carcinogenome)

Increased expression (141):
- MAP7 (microtubule associated protein 7)
- DNMT3A (DNA methyltransferase 3 alpha)
- KIFBP (kinesin family binding protein)
- GPATCH8 (G-patch domain containing 8)
- THAP11 (THAP domain containing 11)
- FASTKD5 (FASTK mitochondrial RNA regulator 5)
- CGRRF1 (cell growth regulator with ring finger domain 1)
- PLEKHJ1 (pleckstrin homology domain containing J1)
- EVL (Enah/Vasp-like)
- EPHA3 (EPH receptor A3)
- CISD1 (CDGSH iron sulfur domain 1)
- CEMIP2 (cell migration inducing hyaluronidase 2)
- HMGA2 (high mobility group AT-hook 2)
- PGAM4 (phosphoglycerate mutase family member 4)
- HMOX1 (heme oxygenase 1)
- PAF1 (PAF1 component of Paf1/RNA polymerase II complex)
- PTTG1IP (PTTG1 interacting protein)
- ENOPH1 (enolase-phosphatase 1)
- TEX10 (testis expressed 10)
- AKT1 (AKT serine/threonine kinase 1)
- RSU1 (Ras suppressor protein 1)
- PLS1 (plastin 1)
- PCCB (propionyl-CoA carboxylase subunit beta)
- BAD (BCL2 associated agonist of cell death)
- CDK2AP1 (cyclin dependent kinase 2 associated protein 1)
- CTSL (cathepsin L)
- PTGS1 (prostaglandin-endoperoxide synthase 1)
- GLRX (glutaredoxin)
- SPECC1L (sperm antigen with calponin homology and coiled-coil domains 1 like)
- RCOR1 (REST corepressor 1)
- MEIS1 (Meis homeobox 1)
- SYNGAP1 (synaptic Ras GTPase activating protein 1)
- DSG2 (desmoglein 2)
- H2AZ1 (H2A.Z variant histone 1)
- ITGB2 (integrin subunit beta 2)
- DIPK1A (divergent protein kinase domain 1A)
- MTX2 (metaxin 2)
- PSIP1 (PC4 and SRSF1 interacting protein 1)
- DERA (deoxyribose-phosphate aldolase)
- GTF3C3 (general transcription factor IIIC subunit 3)
- TIMM17B (translocase of inner mitochondrial membrane 17B)
- BID (BH3 interacting domain death agonist)
- WDR37 (WD repeat domain 37)
- TSPAN6 (tetraspanin 6)
- DNAJC13 (DnaJ heat shock protein family (Hsp40) member C13)
- NNT (nicotinamide nucleotide transhydrogenase)
- RRAGA (Ras related GTP binding A)
- MTCH1 (mitochondrial carrier 1)
- PPP2CA (protein phosphatase 2 catalytic subunit alpha)
- CDC23 (cell division cycle 23)
- CNIH1 (cornichon family member 1)
- MFAP1 (microfibril associated protein 1)
- STAM (signal transducing adaptor molecule)
- SLC35F5 (solute carrier family 35 member F5)
- TFG (trafficking from ER to golgi regulator)
- DIRAS2 (DIRAS family GTPase 2)
- GAS2 (growth arrest specific 2)
- PSMD8 (proteasome 26S subunit, non-ATPase 8)
- SLC9A8 (solute carrier family 9 member A8)
- FOXN3 (forkhead box N3)
- TCF12 (transcription factor 12)
- MGST2 (microsomal glutathione S-transferase 2)
- CERS1 (ceramide synthase 1)
- GTF2A1 (general transcription factor IIA subunit 1)
- PSMG1 (proteasome assembly chaperone 1)
- EIF4EBP3 (eukaryotic translation initiation factor 4E binding protein 3)
- MDH1 (malate dehydrogenase 1)
- RANBP9 (RAN binding protein 9)
- DYNLL1 (dynein light chain LC8-type 1)
- EMC7 (ER membrane protein complex subunit 7)
- WDR12 (WD repeat domain 12)
- TPX2 (TPX2 microtubule nucleation factor)
- PIK3R4 (phosphoinositide-3-kinase regulatory subunit 4)
- CEP192 (centrosomal protein 192)
- THAP12 (THAP domain containing 12)
- AUH (AU RNA binding methylglutaconyl-CoA hydratase)
- NDUFA8 (NADH:ubiquinone oxidoreductase subunit A8)
- MAB21L2 (mab-21 like 2)
- UBE3C (ubiquitin protein ligase E3C)
- SERPINE1 (serpin family E member 1)
- ISCU (iron-sulfur cluster assembly enzyme)
- FLG (filaggrin)
- GNPAT (glyceronephosphate O-acyltransferase)
- PPP1CC (protein phosphatase 1 catalytic subunit gamma)
- PUM3 (pumilio RNA binding family member 3)
- CDC123 (cell division cycle 123)
- ADAM10 (ADAM metallopeptidase domain 10)
- HMGCR (3-hydroxy-3-methylglutaryl-CoA reductase)
- ZNF106 (zinc finger protein 106)
- SAMM50 (SAMM50 sorting and assembly machinery component)
- RPL8 (ribosomal protein L8)
- LRRC31 (leucine rich repeat containing 31)
- SLC18A2 (solute carrier family 18 member A2)
- AVPI1 (arginine vasopressin induced 1)
- CDH20 (cadherin 20)
- NBPF3 (NBPF member 3)
- MTMR4 (myotubularin related protein 4)
- KIF13B (kinesin family member 13B)
- UGT2A3 (UDP glucuronosyltransferase family 2 member A3)
- TRAPPC12 (trafficking protein particle complex subunit 12)
- PRC1 (protein regulator of cytokinesis 1)
- ATP5F1C (ATP synthase F1 subunit gamma)
- TJP2 (tight junction protein 2)
- B2M (beta-2-microglobulin)
- SPG21 (SPG21 abhydrolase domain containing, maspardin)
- HSPA1A (heat shock protein family A (Hsp70) member 1A)
- PSMD10 (proteasome 26S subunit, non-ATPase 10)
- EIF4H (eukaryotic translation initiation factor 4H)
- PAPSS1 (3'-phosphoadenosine 5'-phosphosulfate synthase 1)
- NFIL3 (nuclear factor, interleukin 3 regulated)
- ZBTB11 (zinc finger and BTB domain containing 11)
- NDUFB6 (NADH:ubiquinone oxidoreductase subunit B6)
- KCNS1 (potassium voltage-gated channel modifier subfamily S member 1)
- RUFY1 (RUN and FYVE domain containing 1)
- PDE3A (phosphodiesterase 3A)
- RPL3 (ribosomal protein L3)
- UQCR10 (ubiquinol-cytochrome c reductase, complex III subunit X)
- LMO2 (LIM domain only 2)
- PTTG1 (PTTG1 regulator of sister chromatid separation, securin)
- ANXA3 (annexin A3)
- GAS1 (growth arrest specific 1)
- SPRY1 (sprouty RTK signaling antagonist 1)
- PSMB5 (proteasome 20S subunit beta 5)
- SPG11 (SPG11 vesicle trafficking associated, spatacsin)
- NPAS3 (neuronal PAS domain protein 3)
- CIAO2B (cytosolic iron-sulfur assembly component 2B)
- SLCO5A1 (solute carrier organic anion transporter family member 5A1)
- WDR7 (WD repeat domain 7)
- CH25H (cholesterol 25-hydroxylase)
- H1-10 (H1.10 linker histone)
- ATP5PB (ATP synthase peripheral stalk-membrane subunit b)
- MRPL15 (mitochondrial ribosomal protein L15)
- YTHDF3 (YTH N6-methyladenosine RNA binding protein F3)
- STXBP6 (syntaxin binding protein 6)
- TXNRD1 (thioredoxin reductase 1)
- MRPL16 (mitochondrial ribosomal protein L16)
- HMGB2 (high mobility group box 2)
- FAM53C (family with sequence similarity 53 member C)
- ATP6V1H (ATPase H+ transporting V1 subunit H)
- ZNF165 (zinc finger protein 165)
- SCN1A (sodium voltage-gated channel alpha subunit 1)

Decreased expression (193):
ST6GALNAC2, SLC35F2, TM9SF3, GRWD1, DHRS7, NT5DC2, MCM3, LOC124907782, VDAC1, NPDC1, IPO13, GTPBP8, BLMH, SUV39H1, KIF14, ITFG1, RNF167, SYNE2, ZNF586, PRKCD, RHBDF1, PIM2, IRAK4, RPIA, ZNF215,
UBE2C, TAF1, MPZL1, POLK, NOP14, ERMAP, ERAP2, FIS1, NELL2, LOXL1, ADIRF, CDC42, DCUN1D1, RPN1, FBXO46, KREMEN2, GPRC5C, PPDPF, S100A13, SHCBP1, NECAB2, LSM6, DSCC1, ACTL8, CENPI,
HSD17B10, ANO3, ABCC8, NDRG1, BPHL, SP140, PIBF1, TFAP4, CD38, PCK2, TBC1D17, AHDC1, ZNF322, PNKP, DCTN5, ZNF432, NEUROG1, TRIM13, TAPBP, IL2RB, ANKRD49, NSMCE4A, ACLY, AQP2, CDK3,
ABCF3, GMEB1, BATF, FANCF, JUN, PSME2, TSPOAP1, GYPC, HMX1, MUC3B, TNFRSF25, CASKIN2, GZMH, CDC25A, PARP1, HEMK2, MS4A1, MYL9, NCK2, APOL3, PPP2R5B, RAB36, CTSD, CYP2A13, SNX11,
IL12RB1, CARM1, RFC3, TSPAN31, ALG5, ZNF124, PTGER1, RAP1GAP, CHIT1, DUSP5, COPZ2, AUNIP, SUMO4, PCGF2, BLNK, RASA4B, AIM2, RNF123, TMSB15C, SH2B2, SLFN12, MAP3K10, UMOD, DENND1A, RAMP2,
ACOT9, LGI2, ORC6, ZNF768, OSBP2, SEMA6C, KANK3, AOX1, MFGE8, TRAPPC2, HYOU1, MSH5, HDAC9, DRC4, PMP22, SMARCE1, UEVLD, HAAO, ZNF574, MAP7D3, PLA2G2D, IQSEC2, TFAP2C, OSGIN1, TNFRSF13B,
RASA4, WRN, LRP8, HOXA1, SREK1IP1, CDK2AP2, GZMK, EXO1, BAZ2A, SMG6, PLCH2, HDDC2, IRF3, EHD1, GPALPP1, SNRNP40, TPSD1, RIN1, JUP, BTN3A1, ZNF587, KDELR1, CD96, PPP6R1, SDC4,
KIT, LTA, FRMD1, CTSO, RPL39L, PIK3IP1, WDR43, HOXC4, ZBTB44, MID2, MAN2B2, BBS7, ARHGAP15, EBI3, CLDN17, MTRF1, EPOR, MRPS2
